CPC013 HT29 6H-s1452-10.0
Homo sapiens, Enrichr library LINCS L1000 Chem Pert

Set type: genes differentially expressed after treatment with a drug or compound
Resource: https://clue.io/

Up-regulated or higher (26):
TRIM13 ERLIN1 AMZ2 SYK DSG2 MNAT1 CLDN7 ADH5 CCL25 EPOR APOE SORBS3 NOTCH1 ASMT DNMT3L SNCA CACYBP ASRGL1 CLPX ADCY2 CRISP1 STX1A CD40 CDH3 GRID2
CDHR1

Down-regulated or lower (9):
- ITCH (itchy E3 ubiquitin protein ligase)
- BMAL1 (basic helix-loop-helix ARNT like 1)
- TIMM9 (translocase of inner mitochondrial membrane 9)
- NR4A3 (nuclear receptor subfamily 4 group A member 3)
- AURKA (aurora kinase A)
- AMD1 (adenosylmethionine decarboxylase 1)
- KPNA6 (karyopherin subunit alpha 6)
- SYNRG (synergin gamma)
- CNOT4 (CCR4-NOT transcription complex subunit 4)
